Organism: Homo sapiens
Source: Enrichr library Proteomics Drug Atlas 2023
Set type: proteins whose abundance changes after treatment with a compound
Resource: https://www.nature.com/articles/s41587-022-01539-0

Up-regulated or higher (148):
- ABHD2 (abhydrolase domain containing 2, acylglycerol lipase)
- ABHD3 (abhydrolase domain containing 3, phospholipase)
- ACACA (acetyl-CoA carboxylase alpha)
- ACACB (acetyl-CoA carboxylase beta)
- ACAT2 (acetyl-CoA acetyltransferase 2)
- ACLY (ATP citrate lyase)
- ACSL3 (acyl-CoA synthetase long chain family member 3)
- ACSS2 (acyl-CoA synthetase short chain family member 2)
- AKAP6 (A-kinase anchoring protein 6)
- ALDOC (aldolase, fructose-bisphosphate C)
- APOB (apolipoprotein B)
- AREG (amphiregulin)
- ATP5F1D (ATP synthase F1 subunit delta)
- ATP6V1F (ATPase H+ transporting V1 subunit F)
- B4GALT5 (beta-1,4-galactosyltransferase 5)
- BOK (BCL2 family apoptosis regulator BOK)
- BORCS5 (BLOC-1 related complex subunit 5)
- BORCS6 (BLOC-1 related complex subunit 6)
- BRCA2 (BRCA2 DNA repair associated)
- BSDC1 (BSD domain containing 1)
- CABLES2 (Cdk5 and Abl enzyme substrate 2)
- CALM2 (calmodulin 2)
- CCDC158 (coiled-coil domain containing 158)
- CCDC9 (coiled-coil domain containing 9)
- CD63 (CD63 molecule)
- CD99 (CD99 molecule (Xg blood group))
- CDKN1C (cyclin dependent kinase inhibitor 1C)
- CHKB (choline kinase beta)
- CLASP1 (cytoplasmic linker associated protein 1)
- COMMD6 (COMM domain containing 6)
- COQ9 (coenzyme Q9)
- CR2 (complement C3d receptor 2)
- CUX2 (cut like homeobox 2)
- CYB5B (cytochrome b5 type B)
- CYP4F22 (cytochrome P450 family 4 subfamily F member 22)
- CYP51A1 (cytochrome P450 family 51 subfamily A member 1)
- DBI (diazepam binding inhibitor, acyl-CoA binding protein)
- DHCR24 (24-dehydrocholesterol reductase)
- DHCR7 (7-dehydrocholesterol reductase)
- DNAJB9 (DnaJ heat shock protein family (Hsp40) member B9)
- DOCK11 (dedicator of cytokinesis 11)
- DRC4 (dynein regulatory complex subunit 4)
- EMC10 (ER membrane protein complex subunit 10)
- ERG28 (ergosterol biosynthesis 28 homolog)
- F2R (coagulation factor II thrombin receptor)
- FADS1 (fatty acid desaturase 1)
- FAR1 (fatty acyl-CoA reductase 1)
- FASN (fatty acid synthase)
- FDFT1 (farnesyl-diphosphate farnesyltransferase 1)
- FDPS (farnesyl diphosphate synthase)
- FSD1L (fibronectin type III and SPRY domain containing 1 like)
- GCH1 (GTP cyclohydrolase 1)
- GGPS1 (geranylgeranyl diphosphate synthase 1)
- GJB3 (gap junction protein beta 3)
- GNE (glucosamine (UDP-N-acetyl)-2-epimerase/N-acetylmannosamine kinase)
- GTF2IRD1 (GTF2I repeat domain containing 1)
- HMGCR (3-hydroxy-3-methylglutaryl-CoA reductase)
- HMGCS1 (3-hydroxy-3-methylglutaryl-CoA synthase 1)
- HSD17B7 (hydroxysteroid 17-beta dehydrogenase 7)
- ICAM5 (intercellular adhesion molecule 5)
- IDH1 (isocitrate dehydrogenase (NADP(+)) 1)
- IDI1 (isopentenyl-diphosphate delta isomerase 1)
- IQCB1 (IQ motif containing B1)
- IRF2 (interferon regulatory factor 2)
- ISL2 (ISL LIM homeobox 2)
- JRKL (JRK like)
- KLHDC3 (kelch domain containing 3)
- L3MBTL2 (L3MBTL histone methyl-lysine binding protein 2)
- LDLR (low density lipoprotein receptor)
- LPIN1 (lipin 1)
- LRP10 (LDL receptor related protein 10)
- LSM5 (LSM5 homolog, U6 small nuclear RNA and mRNA degradation associated)
- LSS (lanosterol synthase)
- MCL1 (MCL1 apoptosis regulator, BCL2 family member)
- MCOLN3 (mucolipin TRP cation channel 3)
- MED29 (mediator complex subunit 29)
- MICA (MHC class I polypeptide-related sequence A)
- MIF4GD (MIF4G domain containing)
- MMAB (metabolism of cobalamin associated B)
- MOSPD3 (motile sperm domain containing 3)
- MPV17L2 (MPV17 mitochondrial inner membrane protein like 2)
- MSMO1 (methylsterol monooxygenase 1)
- MVD (mevalonate diphosphate decarboxylase)
- MVK (mevalonate kinase)
- MYL3 (myosin light chain 3)
- NAA38 (N-alpha-acetyltransferase 38, NatC auxiliary subunit)
- NADK (NAD kinase)
- NAGPA (N-acetylglucosamine-1-phosphodiester alpha-N-acetylglucosaminidase)
- NDFIP1 (Nedd4 family interacting protein 1)
- NEU1 (neuraminidase 1)
- NHSL1 (NHS like 1)
- NPC1 (NPC intracellular cholesterol transporter 1)
- NRP1 (neuropilin 1)
- NSDHL (NAD(P) dependent 3-beta-hydroxysteroid dehydrogenase NSDHL)
- OGG1 (8-oxoguanine DNA glycosylase)
- OTUB2 (OTU deubiquitinase, ubiquitin aldehyde binding 2)
- PAIP2 (poly(A) binding protein interacting protein 2)
- PARPBP (PARP1 binding protein)
- PCSK9 (proprotein convertase subtilisin/kexin type 9)
- PDP2 (pyruvate dehydrogenase phosphatase catalytic subunit 2)
- PLPP2 (phospholipid phosphatase 2)
- PRKAA2 (protein kinase AMP-activated catalytic subunit alpha 2)
- PRNP (prion protein (Kanno blood group))
- PSMD4 (proteasome 26S subunit ubiquitin receptor, non-ATPase 4)
- PTTG1IP (PTTG1 interacting protein)
- RASSF3 (Ras association domain family member 3)
- RDH11 (retinol dehydrogenase 11)
- RETSAT (retinol saturase)
- RNF6 (ring finger protein 6)
- S100A14 (S100 calcium binding protein A14)
- S100A6 (S100 calcium binding protein A6)
- SAYSD1 (SAYSVFN motif domain containing 1)
- SC5D (sterol-C5-desaturase)
- SCAPER (S-phase cyclin A associated protein in the ER)
- SCARB1 (scavenger receptor class B member 1)
- SCD (stearoyl-CoA desaturase)
- SCNN1A (sodium channel epithelial 1 subunit alpha)
- SERPINB8 (serpin family B member 8)
- SLC25A1 (solute carrier family 25 member 1)
- SMIM19 (small integral membrane protein 19)
- SMOX (spermine oxidase)
- SNTA1 (syntrophin alpha 1)
- SPIRE2 (spire type actin nucleation factor 2)
- SQLE (squalene epoxidase)
- SREBF2 (sterol regulatory element binding transcription factor 2)
- SRI (sorcin)
- STARD4 (StAR related lipid transfer domain containing 4)
- TACSTD2 (tumor associated calcium signal transducer 2)
- TDRKH (tudor and KH domain containing)
- TIGD5 (tigger transposable element derived 5)
- TIMM13 (translocase of inner mitochondrial membrane 13)
- TMEM134 (transmembrane protein 134)
- TMEM39B (transmembrane protein 39B)
- TMEM41B (transmembrane protein 41B)
- TMEM97 (transmembrane protein 97)
- TMEM9B (TMEM9 domain family member B)
- TNXB (tenascin XB)
- TRMT2B (tRNA methyltransferase 2B)
- TSPAN3 (tetraspanin 3)
- TUBB4A (tubulin beta 4A class IVa)
- TULP3 (TUB like protein 3)
- TYSND1 (trypsin like peroxisomal matrix peptidase 1)
- UBE2J2 (ubiquitin conjugating enzyme E2 J2)
- UPP1 (uridine phosphorylase 1)
- VSNL1 (visinin like 1)
- ZBTB44 (zinc finger and BTB domain containing 44)
- ZFYVE28 (zinc finger FYVE-type containing 28)
- ZNF526 (zinc finger protein 526)

Down-regulated or lower (147):
PDE9A, NR1D2, IFFO2, UGCG, PARP16, SLC3A2, ARHGAP22, TCEA2, PIGU, TRAF5, EFCAB14, RAP1GAP, FSIP2, PPTC7, VAV1, TTLL4, DST, MVB12B, RNPEPL1, VSIR, TANC2, PIP, ATP8B3, TESK1, SKIL,
RPP21, BRSK2, SORT1, ILRUN, DUSP14, ATM, SGSH, SVIP, ITGB8, HES1, TMPO, DTNA, STARD3, ATG13, ESYT2, ATP8B1, MRPL16, SOX6, ADIPOR1, PXDN, MRPL37, DTNB, GTF3A, NPRL2, PICK1,
POC1B, SPAG17, EVL, SLC6A8, ADGRG6, TIMM10, FKBPL, TPRG1L, LRIG3, FBXO45, TMCO4, NLRX1, DMWD, ANO8, MRPL18, KBTBD4, FAM171A2, B3GLCT, SETD5, COL11A1, MRPS30, VASN, TXNDC11, FMNL3, RCAN3,
PLSCR1, DAPK2, CRTC1, ABHD18, MYL9, EEF2KMT, EHD2, PARP3, ABCA3, PUM2, ZNF776, GADD45GIP1, RPGR, BMP8A, SCARA3, ARHGEF28, KCNAB2, ARL4C, LIPA, HSCB, FGF2, FCHO1, FGGY, DKK1, MT1F,
NEMP1, CNTNAP3, DDX46, NR2C2AP, ZNF267, SYDE1, GRTP1, ING2, CDC42SE2, LMLN, GPRC5C, KSR1, ZNF367, CYB561, PDE8A, RBM4B, ATL1, COL7A1, TUBAL3, ASAH1, TMUB2, GAS2L1, FOXC1, SERPING1, MRPS14,
TSPAN4, ACTBL2, MALSU1, FBXO17, PPT1, ALDH1A1, SP4, MRPL51, TOR4A, IRF9, ZNF276, CERK, JOSD1, CA8, NAA20, INPP5E, ZSWIM1, DSE, ADM, MRPL33, TMEM67, AASDH

Gene set: L-741
